Organism: Homo sapiens
Source: Enrichr library L1000 Kinase and GPCR Perturbations
Set type: genes differentially expressed after knockdown, knockout, mutation or overexpression of the named gene
Resource: https://clue.io/

Up-regulated or higher (300):
ABCC5, ABCC8, ACKR2, ACSM1, ACTG1, ACTR5, ADAM20, ADAM22, ADAM5, ANXA5, APPBP2, ARHGEF10, ART3, ATOX1, B3GAT3, BATF3, BIRC2, BIRC3, BTK, BTN2A3P, BTRC, BUB3, BUD31, C16orf95, C19orf53,
C2CD2, CABIN1, CALCB, CALCRL, CAPN6, CAPRIN2, CCDC15, CCDC57, CCDC88C, CCT6B, CDS1, CFAP44, CHAT, CHRDL1, CHRNE, CLCN7, CLN6, CLSTN1, CLTC, CMKLR2, CNOT8, CNTLN, COLGALT2, CPA3, CPLANE2,
CPLX2, CREB1, CREM, CRIPT, CRNN, CRX, CRYBB1, CSAD, CT62, CXCL14, CXCL5, DBF4, DCAF13, DDX51, DEAF1, DELEC1, DHX34, DNAJC16, DOCK6, DRICH1, DTNB, DTWD1, EFR3B, EGOT, EGR4,
EIF4EBP1, ELK1, ENPP4, ERF, ERO1A, F3, FAM224A, FAM53B, FAM8A1, FBXL5, FBXO22, FBXW11, FKBP8, FLJ11292, FOXC1, FSTL4, FUCA1, GDF5, GHRHR, GK3, GLB1, GLRA1, GLRA2, GOLGA8H, GPATCH3,
GTF3C4, GUK1, H2AC13, H4C8, HCFC1, HCG4, HECTD4, HIF3A, HK2, HLA-C, HLCS, HMGXB4, HNRNPH1, HOMER2, HOOK2, HOXA4, HOXC8, HPS1, HTR1A, HYAL4, IGLV1-40, IGSF1, IKZF5, IL5RA, INPP4A,
INPP5K, IP6K2, ITFG1, ITGB8, KAZALD1, KCNA4, KCNC3, KCND3, KIAA0586, KIF1C, KIR2DL1, KLF4, KLF5, KLF6, KLRC3, KPNA1, LAG3, LDB2, LILRA3, LIMS2, LIPG, LOC100272228, LPCAT1, LRIT1, LRP10,
LRP8, LRRC1, LUC7L3, LY9, LYPLA2P1, MAGEC1, MAMLD1, MAP1LC3C, MAPKAPK2, MAPRE3, MCOLN1, METTL8, MMP25, MOCS3, MPC2, MRM1, MTUS1, MYH3, MYO7A, NABP1, NIP7, NOTCH2NLA, NOX3, NPDC1, NRF1,
NSL1, OMP, OR7A17, P4HA1, P4HA2, PCID2, PDGFA, PEX16, PIAS2, PKD1P1, PKNOX1, PLCE1, PLPPR3, PML, PNN, POU4F3, POU6F1, PPIE, PPP1R11, PPP2R5B, PRDM1, PRKAB2, PRKDC, PSD, PSMC4,
PSMC5, PTGFR, PTPN6, QSER1, R3HCC1L, RAB6A, RAN, RGSL1, RHOA, RNF17, RPL13, RPL23AP53, RPS26, RRAGD, RRBP1, RTEL1, SCARB1, SCN7A, SDHB, SEPTIN6, SERPINB4, SETBP1, SHMT1, SLC16A1, SLC19A1,
SLC27A5, SLC35A5, SLC39A6, SLC6A4, SLC9A7, SLPI, SMARCA4, SMYD5, SNHG20, SNTG2, SOX18, SPATA6, SPINT2, SPTBN1, SRGAP2, SRSF3, ST3GAL5, ST6GALNAC2, STAMBP, STAT5B, STK26, STX2, SYN2, TAAR5, TAOK2,
TAS2R13, TAS2R14, TBC1D22B, TDP1, TFE3, TGM2, TIMELESS, TJP1, TMED10, TMEM156, TMEM184C, TMEM267, TMEM59L, TMEM74B, TMLHE, TNIK, TNNT2, TOPORS, TPRA1, TRBC2, TREH, TRGV5, TRIM27, TRIO, TSPAN1,
TUBA1B, UBE2D1, UBXN4, UPK3B, USP20, USP24, USP49, VAMP5, VAX2, VN1R1, VPS4A, WNT8B, YAF2, YARS1, YIPF1, ZBED4, ZCCHC14, ZER1, ZFAND3, ZFR, ZFTRAF1, ZMAT3, ZNF227, ZNF44, ZNF614

Down-regulated or lower (300):
PRY, BRWD1, ATG12, REEP2, RAD54B, SLC10A1, BICD1, SLC6A3, SARDH, MTOR, KLHL24, SEC61B, RMDN3, CD300C, RASA3, SLC6A5, ATG5, IRS4, NLRP2, GRK3, LRRC15, ACAT2, HNRNPK, SMUG1, PHF20,
HNRNPA0, VPS16, EPHA5, PNLIPRP2, CRHR1, TMEM94, BET1L, CAPN1, PGRMC2, SLC28A2, METTL5, RPS3A, TRIM8, RPL27, CUL5, TM4SF5, USB1, KCNE2, ADRB1, VEGFC, SMIM2, OAZ3, KSR1, PSG9, RPL29,
RPS12, TMEFF1, GPR31, SNCG, CNTNAP2, DOHH, ADD1, PSMA1, PTK7, PKDREJ, ECHDC3, SLC6A2, TFEC, UTP14C, GSTCD, MPPED1, MYO1A, ABCC1, MYO3A, ZCCHC10, TEX13A, NAT10, CLEC3B, MED9, JMJD6,
NKX2-5, ZNF395, MOCS1, COMMD8, PSG11, KCNC1, STUM, DIO3, MTSS2, NLK, HADHA, DNASE1L2, RWDD2A, HFE, RGS6, MIA2, F10, CD4, KIAA0930, LIN28A, IL12RB1, FAM32A, LBR, TRPC4AP, KCNC4,
FOXA2, MYOZ1, COL7A1, PITX3, UNC5B, DUSP21, RSPH6A, TUB, HTR7P1, PCDHA2, DPY19L4, CRHR2, OR2C1, MTMR9, COL4A1, GNAT1, ATP5PO, FZR1, PPIL6, LOC389906, IFNAR1, GAPDH, DOK5, KIAA0509, TLL2,
PRSS3, EPS8L3, NAT1, NIT1, GAB1, NIPSNAP2, ZNF711, MOGAT2, GSTT2, SYDE1, GSPT2, ERC2, NUBP1, FASTK, FTL, MAG, ST14, PAX1, ARHGEF15, ICAM5, POU5F1B, BICD2, SMPDL3B, RPS24, CLEC4M,
H2BC15, ITPR2, FDX1, TSG101, FBXL18, SLC25A44, MAGEH1, FLJ42627, NCOA2, GYPE, POU5F1P3, ANKRD7, TMEM143, RPL30, MROH9, CCT8, SLC13A2, GLS2, CCDC33, SBNO2, TEX13B, FLJ11710, CXCL11, GIPR, CBFA2T2,
TPT1, S1PR1, BTN2A1, CAPN10, PIN4, FETUB, DES, PHTF2, CNGB3, SPIN2A, VSX1, ADTRP, PTCD2, CUL3, OR10H2, KLHL23, PACS1, MAP2K7, AGO1, SRRM2, CLUL1, DNMT3L, FN1, GINS1, MRPL15,
DNAI4, AZGP1P1, SIGLEC9, ZNF484, GLUD2, DPEP2, PCDHB1, HDGFL3, AFF4, ARMCX4, CLSTN3, GLB1L, IFNA1, SLC25A17, PSMC1, HOXB8, TRPA1, WIZ, CD2AP, FAN1, COPS7B, NYNRIN, SLC25A1, ALOX5, CTNNA3,
DPY19L1P1, HARS1, ABTB2, C8ORF60, DDX21, VWA7, WDR62, FEZF2, NHLH2, NHEJ1, SOX2, QTRT1, ZNF287, PAPOLA, LSM2, ODAD2, ATP1B4, DSCC1, DDX1, MEP1B, MAST2, AP3M2, PPIEL, TMEM50A, CCNT2,
PRPSAP2, ZWINT, PLEK2, UEVLD, MZT2A, TSSK1B, RELB, SLC1A7, AFDN, LILRP2, MRNIP, HADH, CEP164, EIF1AX, CD28, SHPK, GPR63, TMSB15B, MLYCD, FBXO21, ATRAID, AGGF1, LRCH3, COLEC10, HHLA1,
NPPC, CROCCP3, GPR3, GLUD1, GRP, LOC647070, LOC100130331, TRIM46, CAT, IER2, RASSF9, ZNF3, KLHDC2, NPHP4, CLCNKB, LOC100131825, ARPIN, TEC, MYO19, ZNF133, DLG3, RPRD1A, BTBD2, PDE6A, GREM2

Set: GPR152 knockdown 96h HT29
